Organism: Homo sapiens
Source: Harmonizome dataset Tahoe Therapeutics Tahoe 100M Perturbation Atlas
Set type: drug perturbation
Association: gene-drug perturbation associations by differential expression of gene following drug perturbation
Measurement: gene expression by RNA-seq

Increased expression (100):
- PODXL (podocalyxin like)
- HSPA5 (heat shock protein family A (Hsp70) member 5)
- PTMA (prothymosin alpha)
- SQSTM1 (sequestosome 1)
- CAVIN1 (caveolae associated protein 1)
- CSTB (cystatin B)
- PLAUR (plasminogen activator, urokinase receptor)
- THBS2 (thrombospondin 2)
- ACTG1 (actin gamma 1)
- ARL6IP1 (ARL6 interacting reticulophagy regulator 1)
- HNRNPH1 (heterogeneous nuclear ribonucleoprotein H1)
- DDIT4 (DNA damage inducible transcript 4)
- FBXL7 (F-box and leucine rich repeat protein 7)
- SERPINE2 (serpin family E member 2)
- BHLHE40 (basic helix-loop-helix family member e40)
- EIF1 (eukaryotic translation initiation factor 1)
- FSTL1 (follistatin like 1)
- RPS3 (ribosomal protein S3)
- TMSB4X (thymosin beta 4 X-linked)
- TPT1 (tumor protein, translationally-controlled 1)
- LMNA (lamin A/C)
- KCNMA1 (potassium calcium-activated channel subfamily M alpha 1)
- ANXA2 (annexin A2)
- MT2A (metallothionein 2A)
- IRF2BP2 (interferon regulatory factor 2 binding protein 2)
- KDM3A (lysine demethylase 3A)
- RPL12 (ribosomal protein L12)
- MXI1 (MAX interactor 1, dimerization protein)
- RSL1D1 (ribosomal L1 domain containing 1)
- PGK1 (phosphoglycerate kinase 1)
- TM4SF1 (transmembrane 4 L six family member 1)
- KLF6 (KLF transcription factor 6)
- P4HA2 (prolyl 4-hydroxylase subunit alpha 2)
- NAP1L1 (nucleosome assembly protein 1 like 1)
- TNFRSF10B (TNF receptor superfamily member 10b)
- SLC25A37 (solute carrier family 25 member 37)
- RAB1A (RAB1A, member RAS oncogene family)
- CCND1 (cyclin D1)
- ZC3HAV1 (zinc finger CCCH-type containing, antiviral 1)
- S100A10 (S100 calcium binding protein A10)
- MDM2 (MDM2 proto-oncogene)
- ADAMTS6 (ADAM metallopeptidase with thrombospondin type 1 motif 6)
- RPS2 (ribosomal protein S2)
- ANKRD10 (ankyrin repeat domain 10)
- SOX9 (SRY-box transcription factor 9)
- SLC5A3 (solute carrier family 5 member 3)
- HLA-E (major histocompatibility complex, class I, E)
- RABGEF1 (RAB guanine nucleotide exchange factor 1)
- RPL26 (ribosomal protein L26)
- MYL12A (myosin light chain 12A)
- HIP1 (huntingtin interacting protein 1)
- RPS19 (ribosomal protein S19)
- PDXK (pyridoxal kinase)
- TMEM263 (transmembrane protein 263)
- WSB1 (WD repeat and SOCS box containing 1)
- ZMIZ1 (zinc finger MIZ-type containing 1)
- CALM2 (calmodulin 2)
- CEP350 (centrosomal protein 350)
- RACK1 (receptor for activated C kinase 1)
- GOLGA4 (golgin A4)
- ALCAM (activated leukocyte cell adhesion molecule)
- RPL37A (ribosomal protein L37a)
- CLINT1 (clathrin interactor 1)
- ARL8B (ARF like GTPase 8B)
- NEFL (neurofilament light chain)
- AGPAT3 (1-acylglycerol-3-phosphate O-acyltransferase 3)
- ELP2 (elongator acetyltransferase complex subunit 2)
- HLA-B (major histocompatibility complex, class I, B)
- IFRD1 (interferon related developmental regulator 1)
- UBE2I (ubiquitin conjugating enzyme E2 I)
- TTC3 (tetratricopeptide repeat domain 3)
- KMT2C (lysine methyltransferase 2C)
- RPL19 (ribosomal protein L19)
- CDK13 (cyclin dependent kinase 13)
- TLE4 (TLE family member 4, transcriptional corepressor)
- TNIP1 (TNFAIP3 interacting protein 1)
- ARF1 (ARF GTPase 1)
- CDH13 (cadherin 13)
- RPL32 (ribosomal protein L32)
- TPST1 (tyrosylprotein sulfotransferase 1)
- LARS1 (leucyl-tRNA synthetase 1)
- HMBOX1 (homeobox containing 1)
- UBE2E2 (ubiquitin conjugating enzyme E2 E2)
- SLC39A11 (solute carrier family 39 member 11)
- KPNB1 (karyopherin subunit beta 1)
- RPS8 (ribosomal protein S8)
- RPL4 (ribosomal protein L4)
- PFDN2 (prefoldin subunit 2)
- ZEB1 (zinc finger E-box binding homeobox 1)
- ENTPD4 (ectonucleoside triphosphate diphosphohydrolase 4)
- HDLBP (high density lipoprotein binding protein)
- BACE2 (beta-secretase 2)
- DTNA (dystrobrevin alpha)
- YWHAE (tyrosine 3-monooxygenase/tryptophan 5-monooxygenase activation protein epsilon)
- NAMPT (nicotinamide phosphoribosyltransferase)
- FYTTD1 (forty-two-three domain containing 1)
- RPL36 (ribosomal protein L36)
- SRGN (serglycin)
- DENND1A (DENN domain containing 1A)
- SRP9 (signal recognition particle 9)

Decreased expression (100):
SPARC IGFBP3 UBC AKAP12 GAPDH CD44 PKM NDRG1 HSP90B1 CALR ADAM9 UAP1 DCBLD2 ABCA1 COL8A1 HSP90AB1 TIMP2 PHLDA1 TRIO MYADM PDIA3 FNDC3B POTEF NAV1 PLOD2
LDHA COPA COL1A2 SPTBN1 DLG1 MAP1B COL5A1 ZNF207 RSAD2 VEGFA NCOR2 LOX TAPBP ITGB1 TXNIP EIF2AK2 ATP2B4 SP3 FLNB EEF2 FBN1 RUNX1 P4HB DKK1 EGFR
CANX COL5A2 MX2 ERO1A LOC112694756 ERRFI1 SP100 CDH2 VIM CLIC4 MYH9 C1D TGFB1 LGALS3BP OPTN TAGLN2 NOTCH2 SETX XPO1 HSP90AA1 SH3BP5 TMSB10 AXL GLIS3 DDX60L
IQGAP1 SOD2 LAMB1 TRIP12 QSOX1 PRELID2 SHC1 ZBTB20 HOOK3 PPFIBP1 SCD DHRSX TPM1 LOXL2 GLS2 NR3C1 ASH1L PIEZO1 ABCC4 RHBDF2 SAMD9 KLF7 ACTR2 SLC22A23 SMIM44

Gene list: Talc_A-172
Talc perturbation in A-172 cell line (Tahoe Therapeutics)
